# TXLNG

Organism: Homo sapiens
Source: CM4AI KOLF21J CRISPRi Gene Perturbation Atlas, Harmonizome

Up-regulated genes (39):
PON3, RNF20, PKD1L1, S100Z, MMRN2, ZNF230, POU2AF1, FOXP2, MGAT4C, CFAP61, ZNF493, OVOL2, SLC12A5, OSBPL3, DTNB, SMPDL3B, RORC, ACAD10, JOSD2, PPFIBP1, ATXN3, GSTM4, BMI1, ABCG4, LRRC75B,
ABCA9, ARHGEF25, MICAL2, F7, OSBPL1A, LOC124906010, AFF1, FAM186B, ZNF564, PLCD4, PARP15, CFAP44, PANK4, PLAC1
